# Balsalazide (sodium hydrate)_HCT15

Organism: Homo sapiens
Source: Harmonizome dataset Tahoe Therapeutics Tahoe 100M Perturbation Atlas
Set type: drug perturbation
Association: gene-drug perturbation associations by differential expression of gene following drug perturbation
Measurement: gene expression by RNA-seq

Balsalazide (sodium hydrate) perturbation in HCT15 cell line (Tahoe Therapeutics)

Increased expression (100):
- GAPDH (glyceraldehyde-3-phosphate dehydrogenase)
- AHNAK (AHNAK nucleoprotein)
- GBE1 (1,4-alpha-glucan branching enzyme 1)
- PRELID2 (PRELI domain containing 2)
- PLEC (plectin)
- MYH9 (myosin heavy chain 9)
- KIAA1217 (KIAA1217)
- TXNRD1 (thioredoxin reductase 1)
- EEF1A1 (eukaryotic translation elongation factor 1 alpha 1)
- NEBL (nebulette)
- SPTAN1 (spectrin alpha, non-erythrocytic 1)
- OGA (O-GlcNAcase)
- EIF4G2 (eukaryotic translation initiation factor 4 gamma 2)
- EEF2 (eukaryotic translation elongation factor 2)
- TMTC2 (transmembrane O-mannosyltransferase targeting cadherins 2)
- PARP4 (poly(ADP-ribose) polymerase family member 4)
- HELZ (helicase with zinc finger)
- HIVEP2 (HIVEP zinc finger 2)
- FHIP1A (FHF complex subunit HOOK interacting protein 1A)
- PRAG1 (PEAK1 related, kinase-activating pseudokinase 1)
- ANXA2 (annexin A2)
- CTNNB1 (catenin beta 1)
- BHLHE40 (basic helix-loop-helix family member e40)
- FHIT (fragile histidine triad diadenosine triphosphatase)
- SEC31A (SEC31 homolog A, COPII component)
- KLF5 (KLF transcription factor 5)
- ARHGEF12 (Rho guanine nucleotide exchange factor 12)
- RRM2 (ribonucleotide reductase regulatory subunit M2)
- TBC1D5 (TBC1 domain family member 5)
- ANKRD36 (ankyrin repeat domain 36)
- METTL15 (methyltransferase 15, mitochondrial 12S rRNA N4-cytidine)
- CEP192 (centrosomal protein 192)
- CEMIP2 (cell migration inducing hyaluronidase 2)
- ZBTB20 (zinc finger and BTB domain containing 20)
- IGF2R (insulin like growth factor 2 receptor)
- H1-4 (H1.4 linker histone, cluster member)
- HNRNPH1 (heterogeneous nuclear ribonucleoprotein H1)
- DYNC1H1 (dynein cytoplasmic 1 heavy chain 1)
- ITGB1 (integrin subunit beta 1)
- UBR4 (ubiquitin protein ligase E3 component n-recognin 4)
- APLP2 (amyloid beta precursor like protein 2)
- ZNF654 (zinc finger protein 654)
- SUMF1 (sulfatase modifying factor 1)
- TBC1D22A (TBC1 domain family member 22A)
- KRT8 (keratin 8)
- TAC4 (tachykinin precursor 4)
- HUWE1 (HECT, UBA and WWE domain containing E3 ubiquitin protein ligase 1)
- ADGRG6 (adhesion G protein-coupled receptor G6)
- USP9Y (ubiquitin specific peptidase 9 Y-linked)
- TPR (translocated promoter region, nuclear basket protein)
- DMXL1 (Dmx like 1)
- TET2 (tet methylcytosine dioxygenase 2)
- MACROD2 (mono-ADP ribosylhydrolase 2)
- KIAA1328 (KIAA1328)
- BCKDHB (branched chain keto acid dehydrogenase E1 subunit beta)
- EXOC6B (exocyst complex component 6B)
- CCNG2 (cyclin G2)
- LOC112694756 (uncharaterized LOC112694756)
- FLNA (filamin A)
- BLTP1 (bridge-like lipid transfer protein family member 1)
- FZR1 (fizzy and cell division cycle 20 related 1)
- KLF6 (KLF transcription factor 6)
- BNIP3L (BCL2 interacting protein 3 like)
- HSPA8 (heat shock protein family A (Hsp70) member 8)
- TIMP1 (TIMP metallopeptidase inhibitor 1)
- YAP1 (Yes1 associated transcriptional regulator)
- NEK7 (NIMA related kinase 7)
- CABIN1 (calcineurin binding protein 1)
- RAB7A (RAB7A, member RAS oncogene family)
- KDM4C (lysine demethylase 4C)
- PTPRF (protein tyrosine phosphatase receptor type F)
- DDX6 (DEAD-box helicase 6)
- CKAP2 (cytoskeleton associated protein 2)
- ITGA2 (integrin subunit alpha 2)
- XRN1 (5'-3' exoribonuclease 1)
- ATRN (attractin)
- ATG10 (autophagy related 10)
- GPRC5A (G protein-coupled receptor class C group 5 member A)
- ITPRID2 (ITPR interacting domain containing 2)
- APOLD1 (apolipoprotein L domain containing 1)
- MNMIP1 (manchette microtubule inner protein 1)
- H1-0 (H1.0 linker histone)
- POM121 (POM121 transmembrane nucleoporin)
- HERC3 (HECT and RLD domain containing E3 ubiquitin protein ligase 3)
- RALGPS2 (Ral GEF with PH domain and SH3 binding motif 2)
- RAD51B (RAD51 paralog B)
- CELF2 (CUGBP Elav-like family member 2)
- NUP50 (nucleoporin 50)
- PRKCE (protein kinase C epsilon)
- CPNE1 (copine 1)
- MKI67 (marker of proliferation Ki-67)
- RBBP7 (RB binding protein 7, chromatin remodeling factor)
- DHX32 (DEAH-box helicase 32 (putative))
- SMAD3 (SMAD family member 3)
- CDK8 (cyclin dependent kinase 8)
- ARF4 (ARF GTPase 4)
- NCKAP1 (NCK associated protein 1)
- SLC2A3 (solute carrier family 2 member 3)
- EXOC1 (exocyst complex component 1)
- ZNF106 (zinc finger protein 106)

Decreased expression (100):
- PTMA (prothymosin alpha)
- RPS6 (ribosomal protein S6)
- TMSB10 (thymosin beta 10)
- HSP90AA1 (heat shock protein 90 alpha family class A member 1)
- HSPA5 (heat shock protein family A (Hsp70) member 5)
- RPS8 (ribosomal protein S8)
- TPT1 (tumor protein, translationally-controlled 1)
- RPL35A (ribosomal protein L35a)
- NFAT5 (nuclear factor of activated T cells 5)
- PKM (pyruvate kinase M1/2)
- HSPD1 (heat shock protein family D (Hsp60) member 1)
- SCD (stearoyl-CoA desaturase)
- S100A9 (S100 calcium binding protein A9)
- ANKRD17 (ankyrin repeat domain 17)
- HNRNPU (heterogeneous nuclear ribonucleoprotein U)
- RPL18 (ribosomal protein L18)
- HSP90AB1 (heat shock protein 90 alpha family class B member 1)
- PABPC1 (poly(A) binding protein cytoplasmic 1)
- SET (SET nuclear proto-oncogene)
- RPLP2 (ribosomal protein lateral stalk subunit P2)
- RPL34 (ribosomal protein L34)
- RBPJ (recombination signal binding protein for immunoglobulin kappa J region)
- PFN1 (profilin 1)
- RPLP1 (ribosomal protein lateral stalk subunit P1)
- RPS12 (ribosomal protein S12)
- RPS3 (ribosomal protein S3)
- DLG1 (discs large MAGUK scaffold protein 1)
- RPL8 (ribosomal protein L8)
- S100A6 (S100 calcium binding protein A6)
- NDRG1 (N-myc downstream regulated 1)
- KTN1 (kinectin 1)
- SERBP1 (SERPINE1 mRNA binding protein 1)
- NAP1L1 (nucleosome assembly protein 1 like 1)
- RPS19 (ribosomal protein S19)
- CBX3 (chromobox 3)
- CADPS (calcium dependent secretion activator)
- PNISR (PNN interacting serine and arginine rich protein)
- KPNB1 (karyopherin subunit beta 1)
- RPL11 (ribosomal protein L11)
- P4HB (prolyl 4-hydroxylase subunit beta)
- RPS23 (ribosomal protein S23)
- HSP90B1 (heat shock protein 90 beta family member 1)
- CUX1 (cut like homeobox 1)
- TPM4 (tropomyosin 4)
- RPS25 (ribosomal protein S25)
- RPS13 (ribosomal protein S13)
- RPL23 (ribosomal protein L23)
- EIF3A (eukaryotic translation initiation factor 3 subunit A)
- PHLDA1 (pleckstrin homology like domain family A member 1)
- RPL19 (ribosomal protein L19)
- EIF5B (eukaryotic translation initiation factor 5B)
- MT2A (metallothionein 2A)
- RPL35 (ribosomal protein L35)
- ASH1L (ASH1 like histone lysine methyltransferase)
- RPL31 (ribosomal protein L31)
- SRPK2 (SRSF protein kinase 2)
- MSI2 (musashi RNA binding protein 2)
- RPLP0 (ribosomal protein lateral stalk subunit P0)
- RPL9 (ribosomal protein L9)
- ACACA (acetyl-CoA carboxylase alpha)
- SMARCA4 (SWI/SNF related BAF chromatin remodeling complex subunit ATPase 4)
- RPS11 (ribosomal protein S11)
- RPL26 (ribosomal protein L26)
- CDK13 (cyclin dependent kinase 13)
- RPS14 (ribosomal protein S14)
- RPL37A (ribosomal protein L37a)
- RPL36 (ribosomal protein L36)
- ZFHX3 (zinc finger homeobox 3)
- RBM25 (RNA binding motif protein 25)
- HMGA1 (high mobility group AT-hook 1)
- DNAJC5 (DnaJ heat shock protein family (Hsp40) member C5)
- EIF4G3 (eukaryotic translation initiation factor 4 gamma 3)
- LRBA (LPS responsive beige-like anchor protein)
- RPS5 (ribosomal protein S5)
- LRRFIP1 (LRR binding FLII interacting protein 1)
- RPS29 (ribosomal protein S29)
- HSPA9 (heat shock protein family A (Hsp70) member 9)
- RPS15 (ribosomal protein S15)
- RPS27A (ribosomal protein S27a)
- GOLGA4 (golgin A4)
- PABPN1 (poly(A) binding protein nuclear 1)
- GMDS (GDP-mannose 4,6-dehydratase)
- RPL32 (ribosomal protein L32)
- RPL17-C18orf32 (RPL17-C18orf32 readthrough)
- PA2G4 (proliferation-associated 2G4)
- CCND1 (cyclin D1)
- GARS1 (glycyl-tRNA synthetase 1)
- SCAF11 (SR-related CTD associated factor 11)
- BAZ1B (bromodomain adjacent to zinc finger domain 1B)
- NOP58 (NOP58 ribonucleoprotein)
- RPS16 (ribosomal protein S16)
- SETD5 (SET domain containing 5)
- HNRNPA2B1 (heterogeneous nuclear ribonucleoprotein A2/B1)
- UBE2E2 (ubiquitin conjugating enzyme E2 E2)
- ZFAND3 (zinc finger AN1-type containing 3)
- UBE2K (ubiquitin conjugating enzyme E2 K)
- RPS17 (ribosomal protein S17)
- YWHAB (tyrosine 3-monooxygenase/tryptophan 5-monooxygenase activation protein beta)
- PRPF40A (pre-mRNA processing factor 40A)
- S100A10 (S100 calcium binding protein A10)
